# CPC006 SKMEL28 6H-BRD-K86574132-48.0

Organism: Homo sapiens
Source: Enrichr library LINCS L1000 Chem Pert
Set type: genes differentially expressed after treatment with a drug or compound
Resource: https://clue.io/

Up-regulated or higher (72):
AAK1 ABCA5 ABI2 ADAMTS8 ADCY1 ADGRE5 AP3S2 ARHGEF16 CALU CASKIN2 CNOT6 COL4A3 COMMD4 DCAF11 DNAI2 DNAJC9 DNTTIP2 DPYSL4 DRD1 DTNA DTX2 EAF2 EHBP1 EIF4B ERG
FSD1 GABPB1 HAVCR1 HMOX1 HSPA1L HUNK HUS1 IDH3A IFNA10 IFNW1 IL16 IL27RA ITGB2 KBTBD11 KLHL20 KRT31 LIMCH1 LOC145678 LONP2 LOXL2 LRRC14 MIIP MTHFD2 NOX4 NPAS2
NR0B2 OGT OR1D2 P2RY14 P2RY2 PDE4DIP PHC1 PNMA2 PPFIBP2 PPIA SHTN1 STX1A SYNRG TAF6 TAFAZZIN TBC1D1 TNFAIP8 UBAP2L WASHC3 WNT7A WSB2 ZWINT

Down-regulated or lower (64):
CEP85 ARFRP1 PYCR1 CD8B CDC42 ACRV1 AICDA PGRMC1 PPP1R7 CD164 IFNA2 CCR9 ABLIM1 TFDP1 NGRN ALDH9A1 SEC61A2 KLHL21 FRZB ATXN7L1 CUL4B FMO2 NTRK2 HNRNPH2 ANK2
OXA1L CD6 AP1M2 NALF2 CAPNS1 BRCA2 ANO2 DPM3 CLEC1B FEV BLVRA CFLAR C2CD2L ALDOA CLDN7 CYP17A1 IGFBP3 DYNLL1 ADAM23 ADAMTS2 ASGR2 AP1S1 CYLD EPB41L1 ACAT1
BTC CLPTM1 SNTB2 GYG2 SLC52A1 BLOC1S1 ESS2 CIB2 GYPA APOC4 BCLAF1 MYDGF CYP2A7 PWP1
